CRCGN015_MCF10A.WT.HP_24H:K20
Homo sapiens, Harmonizome dataset Carcinogenome Chemical Perturbation Carcinogenicity Signatures

kynurenic-acid 34.54 um perturbation at 24 h in MCF10A.WT.HP (Carcinogenome)

Set type: small molecule perturbation
Association: gene-small molecule perturbation associations by differential expression of gene following small molecule perturbation
Measurement: gene expression by L1000 assay

Increased expression (150):
- MAPKAPK5 (MAPK activated protein kinase 5)
- HLA-DRA (major histocompatibility complex, class II, DR alpha)
- PWP2 (PWP2 small subunit processome component)
- WIF1 (Wnt inhibitory factor 1)
- LAGE3 (L antigen family member 3)
- PFKL (phosphofructokinase, liver type)
- GRB7 (growth factor receptor bound protein 7)
- EFNA3 (ephrin A3)
- GATD3 (glutamine amidotransferase class 1 domain containing 3)
- FKBP14 (FKBP prolyl isomerase 14)
- COMP (cartilage oligomeric matrix protein)
- HLA-DRB1 (major histocompatibility complex, class II, DR beta 1)
- CCL2 (C-C motif chemokine ligand 2)
- PPP1R13B (protein phosphatase 1 regulatory subunit 13B)
- PGAP3 (post-GPI attachment to proteins phospholipase 3)
- SLC37A1 (solute carrier family 37 member 1)
- TRAPPC10 (trafficking protein particle complex subunit 10)
- LY6G6F-LY6G6D (LY6G6F-LY6G6D readthrough)
- NRBP1 (nuclear receptor binding protein 1)
- SMG9 (SMG9 nonsense mediated mRNA decay factor)
- STK38 (serine/threonine kinase 38)
- SNCA (synuclein alpha)
- DPEP1 (dipeptidase 1)
- ZFP36L2 (ZFP36 like 2 zinc finger CCCH-type)
- MUC1 (mucin 1, cell surface associated)
- ACAA1 (acetyl-CoA acyltransferase 1)
- CNNM3 (cyclin and CBS domain divalent metal cation transport mediator 3)
- CD74 (CD74 molecule)
- CXCL3 (C-X-C motif chemokine ligand 3)
- ENTPD6 (ectonucleoside triphosphate diphosphohydrolase 6)
- PLXNB1 (plexin B1)
- PALM (paralemmin)
- KCNH2 (potassium voltage-gated channel subfamily H member 2)
- PLAGL1 (PLAG1 like zinc finger 1)
- UBQLN2 (ubiquilin 2)
- PDE9A (phosphodiesterase 9A)
- DNMT3A (DNA methyltransferase 3 alpha)
- NUAK2 (NUAK family kinase 2)
- LRCH3 (leucine rich repeats and calponin homology domain containing 3)
- DYNC1I1 (dynein cytoplasmic 1 intermediate chain 1)
- AOC1 (amine oxidase copper containing 1)
- SLC25A1 (solute carrier family 25 member 1)
- RING1 (ring finger protein 1)
- MTG1 (mitochondrial ribosome associated GTPase 1)
- MSH5 (mutS homolog 5)
- STK10 (serine/threonine kinase 10)
- POLD1 (DNA polymerase delta 1, catalytic subunit)
- SOBP (sine oculis binding protein homolog)
- PDE1A (phosphodiesterase 1A)
- WNT5B (Wnt family member 5B)
- FBXL6 (F-box and leucine rich repeat protein 6)
- B4GALT7 (beta-1,4-galactosyltransferase 7)
- LGALS4 (galectin 4)
- PRKRIP1 (PRKR interacting protein 1)
- BAG6 (BAG cochaperone 6)
- ALOX12 (arachidonate 12-lipoxygenase, 12S type)
- STARD3 (StAR related lipid transfer domain containing 3)
- IGLL1 (immunoglobulin lambda like polypeptide 1)
- SERPINI1 (serpin family I member 1)
- METRN (meteorin, glial cell differentiation regulator)
- CCL11 (C-C motif chemokine ligand 11)
- ADM (adrenomedullin)
- BTK (Bruton tyrosine kinase)
- HSF1 (heat shock transcription factor 1)
- PSKH1 (protein serine kinase H1)
- RGL2 (ral guanine nucleotide dissociation stimulator like 2)
- HSD11B2 (hydroxysteroid 11-beta dehydrogenase 2)
- ZNF768 (zinc finger protein 768)
- NBAS (NBAS subunit of NRZ tethering complex)
- ZMIZ2 (zinc finger MIZ-type containing 2)
- CNOT3 (CCR4-NOT transcription complex subunit 3)
- UMOD (uromodulin)
- PLOD2 (procollagen-lysine,2-oxoglutarate 5-dioxygenase 2)
- TPRA1 (transmembrane protein adipocyte associated 1)
- ATP10D (ATPase phospholipid transporting 10D (putative))
- SLC38A10 (solute carrier family 38 member 10)
- RUSF1 (RUS family member 1)
- LOC102723996 (ICOS ligand)
- ACOX2 (acyl-CoA oxidase 2)
- JUP (junction plakoglobin)
- MCTP1 (multiple C2 and transmembrane domain containing 1)
- ICAM1 (intercellular adhesion molecule 1)
- MRPS18A (mitochondrial ribosomal protein S18A)
- KREMEN2 (kringle containing transmembrane protein 2)
- PRR16 (proline rich 16)
- OGFR (opioid growth factor receptor)
- CLIP2 (CAP-Gly domain containing linker protein 2)
- ARHGDIA (Rho GDP dissociation inhibitor alpha)
- CTSO (cathepsin O)
- CYP46A1 (cytochrome P450 family 46 subfamily A member 1)
- RPS6KB2 (ribosomal protein S6 kinase B2)
- MARK4 (microtubule affinity regulating kinase 4)
- COL18A1 (collagen type XVIII alpha 1 chain)
- PHLPP1 (PH domain and leucine rich repeat protein phosphatase 1)
- SULF1 (sulfatase 1)
- RELB (RELB proto-oncogene, NF-kB subunit)
- CYP4F12 (cytochrome P450 family 4 subfamily F member 12)
- TMEM176A (transmembrane protein 176A)
- HLA-DRB3 (major histocompatibility complex, class II, DR beta 3)
- MNAT1 (MNAT1 component of CDK activating kinase)
- GJA1 (gap junction protein alpha 1)
- RANGAP1 (Ran GTPase activating protein 1)
- YEATS2 (YEATS domain containing 2)
- SH2B2 (SH2B adaptor protein 2)
- CLPTM1 (CLPTM1 regulator of GABA type A receptor forward trafficking)
- OGDH (oxoglutarate dehydrogenase)
- HLA-DPA1 (major histocompatibility complex, class II, DP alpha 1)
- DCTN1 (dynactin subunit 1)
- CUEDC1 (CUE domain containing 1)
- MYO18A (myosin XVIIIA)
- KLHDC3 (kelch domain containing 3)
- CPSF4 (cleavage and polyadenylation specific factor 4)
- DHX30 (DExH-box helicase 30)
- ACTL8 (actin like 8)
- MAGI1 (membrane associated guanylate kinase, WW and PDZ domain containing 1)
- PCNT (pericentrin)
- PRRC2A (proline rich coiled-coil 2A)
- CIAO3 (cytosolic iron-sulfur assembly component 3)
- RASSF7 (Ras association domain family member 7)
- CRELD2 (CRELD disulfide isomerase 2)
- CNKSR1 (connector enhancer of kinase suppressor of Ras 1)
- ADAM15 (ADAM metallopeptidase domain 15)
- NKX3-2 (NK3 homeobox 2)
- CAPN1 (calpain 1)
- TM4SF5 (transmembrane 4 L six family member 5)
- GALC (galactosylceramidase)
- CDX2 (caudal type homeobox 2)
- LLGL2 (LLGL scribble cell polarity complex component 2)
- SLC26A6 (solute carrier family 26 member 6)
- PPDPF (pancreatic progenitor cell differentiation and proliferation factor)
- EDC4 (enhancer of mRNA decapping 4)
- DHX16 (DEAH-box helicase 16)
- TERT (telomerase reverse transcriptase)
- CCNA1 (cyclin A1)
- COXFA4L2 (cytochrome c oxidase hypoxia associated subunit FA4L2)
- SLC12A9 (solute carrier family 12 member 9)
- IPO13 (importin 13)
- OLFM4 (olfactomedin 4)
- SAP25 (Sin3A associated protein 25)
- ELF3 (E74 like ETS transcription factor 3)
- EHBP1L1 (EH domain binding protein 1 like 1)
- RAPGEF1 (Rap guanine nucleotide exchange factor 1)
- VCAM1 (vascular cell adhesion molecule 1)
- HPCA (hippocalcin)
- DNMT3L (DNA methyltransferase 3 like)
- AGPAT3 (1-acylglycerol-3-phosphate O-acyltransferase 3)
- CMTR1 (cap methyltransferase 1)
- PCSK1N (proprotein convertase subtilisin/kexin type 1 inhibitor)
- EFNA4 (ephrin A4)
- MTA1 (metastasis associated 1)

Decreased expression (104):
- UFM1 (ubiquitin fold modifier 1)
- PARP2 (poly(ADP-ribose) polymerase 2)
- ISOC1 (isochorismatase domain containing 1)
- KIF14 (kinesin family member 14)
- HMG20B (high mobility group 20B)
- HSPA8 (heat shock protein family A (Hsp70) member 8)
- APEX1 (apurinic/apyrimidinic endodeoxyribonuclease 1)
- NSDHL (NAD(P) dependent 3-beta-hydroxysteroid dehydrogenase NSDHL)
- THAP11 (THAP domain containing 11)
- PCCB (propionyl-CoA carboxylase subunit beta)
- TIMM9 (translocase of inner mitochondrial membrane 9)
- MSMO1 (methylsterol monooxygenase 1)
- SAR1B (secretion associated Ras related GTPase 1B)
- CAB39 (calcium binding protein 39)
- RNF4 (ring finger protein 4)
- NGRN (neugrin, neurite outgrowth associated)
- EIF5 (eukaryotic translation initiation factor 5)
- FASN (fatty acid synthase)
- RTRAF (RNA transcription, translation and transport factor)
- CETN2 (centrin 2)
- INPP1 (inositol polyphosphate-1-phosphatase)
- USPL1 (ubiquitin specific peptidase like 1)
- MORF4L2 (mortality factor 4 like 2)
- BDH1 (3-hydroxybutyrate dehydrogenase 1)
- SUPT16H (SPT16 homolog, facilitates chromatin remodeling subunit)
- TCTA (T cell leukemia translocation altered)
- NPY1R (neuropeptide Y receptor Y1)
- LDHD (lactate dehydrogenase D)
- ASDURF (ASNSD1 upstream open reading frame)
- ENOPH1 (enolase-phosphatase 1)
- CNIH1 (cornichon family member 1)
- RPP30 (ribonuclease P/MRP subunit p30)
- METTL18 (methyltransferase 18, RPL3 N3(tau)-histidine)
- TEFM (transcription elongation factor, mitochondrial)
- SLC39A6 (solute carrier family 39 member 6)
- TNFAIP8 (TNF alpha induced protein 8)
- ISCU (iron-sulfur cluster assembly enzyme)
- OSGEP (O-sialoglycoprotein endopeptidase)
- SYPL1 (synaptophysin like 1)
- PRMT5 (protein arginine methyltransferase 5)
- MRPL3 (mitochondrial ribosomal protein L3)
- RAI1 (retinoic acid induced 1)
- TEX30 (testis expressed 30)
- RAI14 (retinoic acid induced 14)
- TMEM135 (transmembrane protein 135)
- NARS2 (asparaginyl-tRNA synthetase 2, mitochondrial)
- METTL17 (methyltransferase like 17)
- OXA1L (OXA1L mitochondrial inner membrane insertase)
- FADD (Fas associated via death domain)
- OTUD3 (OTU deubiquitinase 3)
- SLC25A46 (solute carrier family 25 member 46)
- MRFAP1L1 (Morf4 family associated protein 1 like 1)
- GTF2A2 (general transcription factor IIA subunit 2)
- PTGES3 (prostaglandin E synthase 3)
- TM9SF2 (transmembrane 9 superfamily member 2)
- OAZ1 (ornithine decarboxylase antizyme 1)
- GRPEL1 (GrpE like 1, mitochondrial)
- HSPA1A (heat shock protein family A (Hsp70) member 1A)
- COPS8 (COP9 signalosome subunit 8)
- ADO (2-aminoethanethiol dioxygenase)
- VPS28 (VPS28 subunit of ESCRT-I)
- HSPE1 (heat shock protein family E (Hsp10) member 1)
- CHRDL1 (chordin like 1)
- CLCN5 (Cl-/H+ antiporter 5)
- TENT5A (terminal nucleotidyltransferase 5A)
- AP1G1 (adaptor related protein complex 1 subunit gamma 1)
- TM9SF1 (transmembrane 9 superfamily member 1)
- NPY5R (neuropeptide Y receptor Y5)
- POLR3K (RNA polymerase III subunit K)
- PELO (pelota mRNA surveillance and ribosome rescue factor)
- RNF11 (ring finger protein 11)
- TMED7 (transmembrane p24 trafficking protein 7)
- CCDC90B (coiled-coil domain containing 90B)
- CAVIN2 (caveolae associated protein 2)
- PPP2R3C (protein phosphatase 2 regulatory subunit B''gamma)
- CORO1C (coronin 1C)
- DNAJB6 (DnaJ heat shock protein family (Hsp40) member B6)
- UTP6 (UTP6 small subunit processome component)
- TXNDC9 (thioredoxin domain containing 9)
- NOP10 (NOP10 ribonucleoprotein)
- FZD4 (frizzled class receptor 4)
- DCTN4 (dynactin subunit 4)
- KIAA0232 (KIAA0232)
- HEATR1 (HEAT repeat containing 1)
- BZW1 (basic leucine zipper and W2 domains 1)
- NAPG (NSF attachment protein gamma)
- BASP1 (brain abundant membrane attached signal protein 1)
- IL17B (interleukin 17B)
- IARS2 (isoleucyl-tRNA synthetase 2, mitochondrial)
- CRLF3 (cytokine receptor like factor 3)
- PGRMC1 (progesterone receptor membrane component 1)
- SC5D (sterol-C5-desaturase)
- MRPS14 (mitochondrial ribosomal protein S14)
- PCF11 (PCF11 cleavage and polyadenylation factor subunit)
- TOM1L1 (target of myb1 like 1 membrane trafficking protein)
- SMIM29 (small integral membrane protein 29)
- FAM168A (family with sequence similarity 168 member A)
- GIN1 (gypsy retrotransposon integrase 1)
- PTS (6-pyruvoyltetrahydropterin synthase)
- SPCS2 (signal peptidase complex subunit 2)
- PFDN1 (prefoldin subunit 1)
- SEPTIN2 (septin 2)
- NCK2 (NCK adaptor protein 2)
- BABAM1 (BRISC and BRCA1 A complex member 1)
